Compound: luteolin
Species: Homo sapiens
Database: DSigDB
Evidence: expression signature from Connectivity Map microarrays

Down in HL60 cells (292):
ABCC10, ADAMTS1, ADCY7, ADCY9, ADGRA3, ADK, ADRB2, ADSS2, AGL, AKAP1, AKAP7, ALMS1, AMPD3, ARMC8, ARMCX5, ATP2B4, ATP6V0A2, BAG2, BBS7, BBX, BCL11A, BCL2, BMP2K, BRD3OS, CA2,
CACNA2D3, CASD1, CASP1, CBFA2T3, CCDC85B, CCDC88A, CCDC91, CCNA1, CCR2, CD244, CEBPA, CENPI, CEP68, CEP83, CHKA, CHORDC1, CHST12, CITED2, CLASP2, CLTCL1, COA3, COX20, CRYBB2P1, CRYBG1, CTPS1,
CUTC, CYB5A, CYP1B1, DCPS, DENND1B, DEPTOR, DIMT1, DIXDC1, DLEU2, DLEU2L, DLX2, DNAJB6, DNAJC12, DPY19L2P2, DTWD1, EHBP1, EIF3A, EMG1, ENAH, ENDOG, ENOSF1, ENTPD1-AS1, EPS15, FAM216A, FAT1,
FBXO11, FBXO21, FGL2, FNBP1, FRMD4B, FRY, FUBP1, FUCA1, FUT4, FUT7, FXN, FYN, FZD5, GABPB1, GCLC, GEMIN2, GFI1, GGA2, GINS1, GIT2, GLIPR1, GLUL, GNG10, GNPTAB, GPD1L,
GRK3, GSAP, H1-10, HAL, HCAR3, HCK, HDAC9, HEXIM1, HGF, HILPDA, HK2, HNRNPDL, HSPA1A, HSPA1B, HSPA4L, IFI16, IFI35, IKZF1, IMPA2, INTS6, IRAG2, IRAK3, IRF8, ISOC1, ITPR1,
ITPR2, JAK2, KAT6B, KBTBD11, KCNN2, KCTD12, KIAA0485, KIAA0930, KLHL23, KLHL7, KLHL9, LAMC1, LGR4, LXN, MAN1A1, MAN1C1, MAP3K5, MARCKSL1, MCM3AP-AS1, MED21, MEIS2, MIR3658, MIR612, MIR636, MS4A6A,
MSRB1, MTR, MYB, MYC, MYO10, N4BP2L2, NASP, NCF1, NCF1B, NCF1C, NEAT1, NEK1, NFE2, NR2F2, NREP, NUDT15, NUFIP1, NUP98, OIP5, PAIP1, PALM2AKAP2, PAM, PAPOLA, PAQR3, PDCD2,
PDGFC, PDLIM5, PFAS, PGAP1, PHOSPHO2-KLHL23, PHTF1, PIAS2, PKP4, PLA2G4A, PLIN2, PLXNA1, PMF1, POLR1G, PON2, PPP2R1B, PRKAR2B, PRKX, PRMT3, PRORP, PRP4K, PRR3, PSMG1, PTCH1, PTGER2, PTGER4,
PTGS1, PWP2, QKI, RABGAP1L, RASA1, RBFA, RBM12, RBM28, RCBTB2, RPE, RPP40, RRM2, SAXO6, SCAPER, SELPLG, SERPINB2, SERPINB8, SFMBT1, SKP2, SLC16A1, SLC17A9, SLC19A1, SLC25A11, SLC27A2, SLC29A1,
SLC29A2, SLC35D1, SLC4A7, SLC5A3, SMAD1, SMARCA2, SMPDL3A, SNTB1, SOX4, SP100, SP110, SPC25, SPIN2A, SPIN2B, SPTBN1, SRSF2, SRSF3, SRSF7, STAU2, STK39, SYNCRIP, TARDBP, TBC1D30, TBC1D4, TBC1D8,
TBC1D9, TCF12, TCF4, TDRD7, TENT5A, TFEC, TGIF2, TLE4, TLR2, TMEM135, TMEM45A, TNFAIP8, TNFRSF21, TNFSF10, TNS1, TNS3, TOR1AIP2, TRAF3IP3, TRAM2, TRHDE, TRIM14, TRIM37, TRMT11, TTC27, UBE2J1,
UBR5, UCHL5, UCK2, URB2, USP46, UTP18, VAV3, VDR, VPS13A, VPS13B, WDR77, WT1, WTAP, XYLT1, ZEB1, ZNF248, ZNF589

Up in HL60 cells (159):
ABCF2, ADORA2A, AKAP17A, ALDH8A1, ANKRD10, ANKRD46, AP3S2, APOLD1, ARK2N, ARPC4-TTLL3, ARPIN-AP3S2, ATG101, ATG13, AVIL, BCCIP, BCL2A1, BTBD18, BTG2, C3AR1, CBX5, CCL2, CCL20, CCNL2, CD14, CD86,
CDC6, CEL, CHST7, CLK3, CREM, CSNK2A2, CSTF3, CTC-338M12.4, CTSK, DDX52, DIDO1, DNAJB6, DNAJB9, DUSP4, EGR1, EGR3, FAM114A1, FBXL5, FICD, FLOT1, FOSB, GCM1, GOLGA5, GOLPH3L, H2BC5,
H3-3A, H3-3B, HBEGF, HBS1L, HMGCL, HSPA13, HTR2B, IER3, JMJD6, KAT8, KDELR2, KHNYN, KLRC1, KLRC2, KRCC1, LCT, LDLRAD4, LINC00667, LINC01963, LLGL2, LMNA, LOC100505991, LOC100996792, LOC157562, LTB,
MAP2K3, MCL1, MFAP3, MGP, MICOS10P1, MIR4738, MIS12, MSH4, MT1F, MTF1, MTHFD2L, N4BP2L2, NDE1, NEB, NPR3, NR4A1, NR4A2, NR4A3, NT5E, NUP88, OSBP, OVGP1, PAQR6, PDGFA, PGM3,
PIGC, PLAUR, PPARD, PRDM2, PSKH1, PSMD11, PTPRE, RBKS, RBM15, RBM3, RBM48, RC3H2, RFPL3S, RGS16, RGS5, RPL31, RPS20, RRAS2, RRN3P1, RSL1D1, RWDD2A, SAP18, SCG5, SDF2, SEC23B,
SEC24D, SF3B3, SFPQ, SH2B3, SKIL, SLC30A1, SLC33A1, SMIM7, SMOX, SNORD54, SPECC1L-ADORA2A, SPP1, ST20, STX1A, SUPT4H1, TAC3, TAF9B, TANK, TNF, TNFRSF10D, TRIM66, TTLL3, UBE2L3, UCN, UTP25,
YIPF5, ZBTB43, ZFP36, ZNF211, ZNF264, ZNF451, ZNF580, ZNF862, ZSCAN5A

Down in MCF7 cells (24):
- ALMS1 (ALMS1 centrosome and basal body associated protein)
- ARMCX5 (armadillo repeat containing X-linked 5)
- CCNE2 (cyclin E2)
- CLASP2 (cytoplasmic linker associated protein 2)
- EOGT (EGF domain specific O-linked N-acetylglucosamine transferase)
- FGFR3 (fibroblast growth factor receptor 3)
- GLCE (glucuronic acid epimerase)
- GRAMD2B (GRAM domain containing 2B)
- HEXIM1 (HEXIM P-TEFb complex subunit 1)
- HNRNPDL (heterogeneous nuclear ribonucleoprotein D like)
- HSPA2 (heat shock protein family A (Hsp70) member 2)
- ID1 (inhibitor of DNA binding 1)
- INTS6 (integrator complex subunit 6)
- NFATC1 (nuclear factor of activated T cells 1)
- NUP98 (nucleoporin 98 and 96 precursor)
- PDZRN3 (PDZ domain containing ring finger 3)
- PPP4R3B (protein phosphatase 4 regulatory subunit 3B)
- RAB28 (RAB28, member RAS oncogene family)
- SPC25 (SPC25 component of NDC80 kinetochore complex)
- SRSF3 (serine and arginine rich splicing factor 3)
- SYNCRIP (synaptotagmin binding cytoplasmic RNA interacting protein)
- TPST1 (tyrosylprotein sulfotransferase 1)
- VAV3 (vav guanine nucleotide exchange factor 3)
- ZIC1 (Zic family zinc finger 1)

Up in MCF7 cells (39):
- TMEM120B (transmembrane protein 120B)
- GGCX (gamma-glutamyl carboxylase)
- SRP19 (signal recognition particle 19)
- H3C1 (H3 clustered histone 1)
- H3C6 (H3 clustered histone 6)
- PCYOX1L (prenylcysteine oxidase 1 like)
- N4BP2L2 (NEDD4 binding protein 2 like 2)
- H3C12 (H3 clustered histone 12)
- MDM2 (MDM2 proto-oncogene)
- GDF15 (growth differentiation factor 15)
- EGR3 (early growth response 3)
- H3C10 (H3 clustered histone 10)
- TESMIN (testis expressed metallothionein like protein)
- H3C7 (H3 clustered histone 7)
- H3C11 (H3 clustered histone 11)
- EGR1 (early growth response 1)
- RSL1D1 (ribosomal L1 domain containing 1)
- ZRSR2P1 (ZRSR2 pseudogene 1)
- H3C8 (H3 clustered histone 8)
- AP3S2 (adaptor related protein complex 3 subunit sigma 2)
- H3C3 (H3 clustered histone 3)
- PLGLA (plasminogen like A (pseudogene))
- RBM14 (RNA binding motif protein 14)
- H2AC7 (H2A clustered histone 7)
- DNAJB9 (DnaJ heat shock protein family (Hsp40) member B9)
- AREG (amphiregulin)
- SMIM7 (small integral membrane protein 7)
- ADO (2-aminoethanethiol dioxygenase)
- GPR87 (G protein-coupled receptor 87)
- H3C4 (H3 clustered histone 4)
- H3C2 (H3 clustered histone 2)
- APOLD1 (apolipoprotein L domain containing 1)
- PLGLB1 (plasminogen like B1)
- ZMAT3 (zinc finger matrin-type 3)
- ACTA2 (actin alpha 2, smooth muscle)
- CDKL3 (cyclin dependent kinase like 3)
- MAT2A (methionine adenosyltransferase 2A)
- ARPIN-AP3S2 (ARPIN-AP3S2 readthrough)
- PLGLB2 (plasminogen like B2)

Down in PC3 cells (66):
- ADRB2 (adrenoceptor beta 2)
- ARMCX5 (armadillo repeat containing X-linked 5)
- AZGP1 (alpha-2-glycoprotein 1, zinc-binding)
- CCN1 (cellular communication network factor 1)
- CCN2 (cellular communication network factor 2)
- CYP1B1 (cytochrome P450 family 1 subfamily B member 1)
- DAB2 (DAB adaptor protein 2)
- DLG1 (discs large MAGUK scaffold protein 1)
- DMP1 (dentin matrix acidic phosphoprotein 1)
- ENTPD1-AS1 (ENTPD1 antisense RNA 1)
- FLRT3 (fibronectin leucine rich transmembrane protein 3)
- FLT3LG (fms related receptor tyrosine kinase 3 ligand)
- GAGE1 (G antigen 1)
- GAGE12C (G antigen 12C)
- GAGE12D (G antigen 12D)
- GAGE12E (G antigen 12E)
- GAGE12F (G antigen 12F)
- GAGE12G (G antigen 12G)
- GAGE12H (G antigen 12H)
- GAGE12I (G antigen 12I)
- GAGE12J (G antigen 12J)
- GAGE2A (G antigen 2A)
- GAGE2B (G antigen 2B)
- GAGE2C (G antigen 2C)
- GAGE2D (G antigen 2D)
- GAGE2E (G antigen 2E)
- GAGE3
- GAGE4 (G antigen 4)
- GAGE5 (G antigen 5)
- GAGE6 (G antigen 6)
- GAGE7 (G antigen 7)
- GAGE8 (G antigen 8)
- GCH1 (GTP cyclohydrolase 1)
- GPR87 (G protein-coupled receptor 87)
- GRAMD2B (GRAM domain containing 2B)
- GRM8 (glutamate metabotropic receptor 8)
- HEXIM1 (HEXIM P-TEFb complex subunit 1)
- IFT74 (intraflagellar transport 74)
- IL1B (interleukin 1 beta)
- IL1RAP (interleukin 1 receptor accessory protein)
- LGR5 (leucine rich repeat containing G protein-coupled receptor 5)
- MGA (MAX dimerization protein MGA)
- NAP1L3 (nucleosome assembly protein 1 like 3)
- NUDT4 (nudix hydrolase 4)
- NUP98 (nucleoporin 98 and 96 precursor)
- P2RY2 (purinergic receptor P2Y2)
- PBRM1 (polybromo 1)
- PDX1 (pancreatic and duodenal homeobox 1)
- PIK3R3 (phosphoinositide-3-kinase regulatory subunit 3)
- PLK2 (polo like kinase 2)
- POLH (DNA polymerase eta)
- RAB5C (RAB5C, member RAS oncogene family)
- RCC1 (regulator of chromosome condensation 1)
- SEC23IP (SEC23 interacting protein)
- SERPINE1 (serpin family E member 1)
- SGK1 (serum/glucocorticoid regulated kinase 1)
- SH3TC2 (SH3 domain and tetratricopeptide repeats 2)
- SP100 (SP100 nuclear body protein)
- SSX1 (SSX family member 1)
- TIAM1 (TIAM Rac1 associated GEF 1)
- TRMT11 (tRNA methyltransferase 11)
- TWIST1 (twist family bHLH transcription factor 1)
- WDR5B (WD repeat domain 5B)
- WTAP (WT1 associated protein)
- ZC3H7B (zinc finger CCCH-type containing 7B)
- ZNF248 (zinc finger protein 248)

Up in PC3 cells (35):
ATM, ANGPTL4, DEPP1, SCG5, SLC25A36, LIF, CSTF3, GTF2H3, ZNF426, CBX5, ZNF264, ATF3, STC2, LOC157562, ZNF652, APOLD1, RAB20, HNRNPD, RPL31, DNAJB9, PRRG4, RGS5, N4BP2L2, NGDN, KCTD13,
SOX30, TAF9B, JMJD6, DDIT4, STC1, GINS4, CLK3, PAQR6, BLTP2, STAG3L1
